Organism: Homo sapiens
Source: Enrichr library LINCS L1000 Chem Pert
Set type: genes differentially expressed after treatment with a drug or compound
Resource: https://clue.io/

Up-regulated or higher (74):
- BIK (BCL2 interacting killer)
- HNMT (histamine N-methyltransferase)
- SELENOP (selenoprotein P)
- C1RL (complement C1r subcomponent like)
- TMPRSS3 (transmembrane serine protease 3)
- MARCKS (myristoylated alanine rich protein kinase C substrate)
- SATB1 (SATB homeobox 1)
- UGCG (UDP-glucose ceramide glucosyltransferase)
- FOLR1 (folate receptor alpha)
- CHI3L1 (chitinase 3 like 1)
- RTN2 (reticulon 2)
- PNRC1 (proline rich nuclear receptor coactivator 1)
- HCLS1 (hematopoietic cell-specific Lyn substrate 1)
- DEFB1 (defensin beta 1)
- FOXO4 (forkhead box O4)
- GOLGA8A (golgin A8 family member A)
- KDM5B (lysine demethylase 5B)
- SORL1 (sortilin related receptor 1)
- ARHGDIB (Rho GDP dissociation inhibitor beta)
- GPR137B (G protein-coupled receptor 137B)
- TSPAN4 (tetraspanin 4)
- KLHL24 (kelch like family member 24)
- TCEAL9 (transcription elongation factor A like 9)
- P4HTM (prolyl 4-hydroxylase, transmembrane)
- CBLB (Cbl proto-oncogene B)
- IGF1R (insulin like growth factor 1 receptor)
- RASSF2 (Ras association domain family member 2)
- IFITM1 (interferon induced transmembrane protein 1)
- ST6GAL1 (ST6 beta-galactoside alpha-2,6-sialyltransferase 1)
- JADE2 (jade family PHD finger 2)
- HMOX1 (heme oxygenase 1)
- KDM5A (lysine demethylase 5A)
- SRGN (serglycin)
- CCNG2 (cyclin G2)
- PEG3 (paternally expressed 3)
- CLIC4 (CLIC family member 4)
- SAT1 (spermidine/spermine N1-acetyltransferase 1)
- HSPA1A (heat shock protein family A (Hsp70) member 1A)
- N4BP2L1 (NEDD4 binding protein 2 like 1)
- CFB (complement factor B)
- FN1 (fibronectin 1)
- RNASE4 (ribonuclease A family member 4)
- INSR (insulin receptor)
- DDX17 (DEAD-box helicase 17)
- SNHG32 (small nucleolar RNA host gene 32)
- ESR1 (estrogen receptor 1)
- LCN2 (lipocalin 2)
- CYTH1 (cytohesin 1)
- BTG1 (BTG anti-proliferation factor 1)
- SH3YL1 (SH3 and SYLF domain containing 1)
- DNAJC12 (DnaJ heat shock protein family (Hsp40) member C12)
- RBM47 (RNA binding motif protein 47)
- TRPS1 (transcriptional repressor GATA binding 1)
- NEAT1 (nuclear paraspeckle assembly transcript 1)
- PDE4B (phosphodiesterase 4B)
- HBP1 (HMG-box transcription factor 1)
- RND3 (Rho family GTPase 3)
- EIF4B (eukaryotic translation initiation factor 4B)
- YPEL5 (yippee like 5)
- PGGHG (protein-glucosylgalactosylhydroxylysine glucosidase)
- MMP14 (matrix metallopeptidase 14)
- EXPH5 (exophilin 5)
- WT1 (WT1 transcription factor)
- IGFBP1 (insulin like growth factor binding protein 1)
- ECHDC2 (enoyl-CoA hydratase domain containing 2)
- SOX4 (SRY-box transcription factor 4)
- RAB13 (RAB13, member RAS oncogene family)
- ANG (angiogenin)
- WDTC1 (WD and tetratricopeptide repeats 1)
- EPCAM (epithelial cell adhesion molecule)
- ERBB3 (erb-b2 receptor tyrosine kinase 3)
- SAMSN1 (SAM domain, SH3 domain and nuclear localization signals 1)
- H1-0 (H1.0 linker histone)
- AAMDC (adipogenesis associated Mth938 domain containing)

Down-regulated or lower (77):
- ACTC1 (actin alpha cardiac muscle 1)
- ADH1B (alcohol dehydrogenase 1B (class I), beta polypeptide)
- AK4 (adenylate kinase 4)
- AKAP12 (A-kinase anchoring protein 12)
- AKR1B10 (aldo-keto reductase family 1 member B10)
- AKR1C1 (aldo-keto reductase family 1 member C1)
- AKR1C2 (aldo-keto reductase family 1 member C2)
- AKR1C3 (aldo-keto reductase family 1 member C3)
- APOD (apolipoprotein D)
- ATG3 (autophagy related 3)
- BNIP3 (BCL2 interacting protein 3)
- BZW2 (basic leucine zipper and W2 domains 2)
- C1QBP (complement C1q binding protein)
- CA2 (carbonic anhydrase 2)
- CCND3 (cyclin D3)
- CDC25A (cell division cycle 25A)
- CDC6 (cell division cycle 6)
- CILP (cartilage intermediate layer protein)
- CSE1L (chromosome segregation 1 like)
- CTPS1 (CTP synthase 1)
- CYCS (cytochrome c, somatic)
- DLD (dihydrolipoamide dehydrogenase)
- ELOVL6 (ELOVL fatty acid elongase 6)
- ENO1 (enolase 1)
- FABP5 (fatty acid binding protein 5)
- FASN (fatty acid synthase)
- FEN1 (flap structure-specific endonuclease 1)
- FHL1 (four and a half LIM domains 1)
- G0S2 (G0/G1 switch 2)
- GAL (galanin and GMAP prepropeptide)
- GINS2 (GINS complex subunit 2)
- GPI (glucose-6-phosphate isomerase)
- GREM1 (gremlin 1, DAN family BMP antagonist)
- HSPA8 (heat shock protein family A (Hsp70) member 8)
- ICMT (isoprenylcysteine carboxyl methyltransferase)
- IGFBP5 (insulin like growth factor binding protein 5)
- IGHD (immunoglobulin heavy constant delta)
- IMPA2 (inositol monophosphatase 2)
- JPT1 (Jupiter microtubule associated homolog 1)
- LAGE3 (L antigen family member 3)
- LRRC59 (leucine rich repeat containing 59)
- LSM4 (LSM4 homolog, U6 small nuclear RNA and mRNA degradation associated)
- MBOAT7 (membrane bound acylglycerophosphatidylinositol O-acyltransferase MBOAT7)
- MCM10 (minichromosome maintenance 10 replication initiation factor)
- MCM2 (minichromosome maintenance complex component 2)
- MICAL2 (microtubule associated monooxygenase, calponin and LIM domain containing 2)
- MYBL2 (MYB proto-oncogene like 2)
- MYCBP (MYC binding protein)
- NME1 (NME/NM23 nucleoside diphosphate kinase 1)
- NOLC1 (nucleolar and coiled-body phosphoprotein 1)
- NR2F6 (nuclear receptor subfamily 2 group F member 6)
- PFKP (phosphofructokinase, platelet)
- PGAM1 (phosphoglycerate mutase 1)
- PKIA (cAMP-dependent protein kinase inhibitor alpha)
- PNP (purine nucleoside phosphorylase)
- PPARG (peroxisome proliferator activated receptor gamma)
- PTDSS1 (phosphatidylserine synthase 1)
- PUF60 (poly(U) binding splicing factor 60)
- PXDN (peroxidasin)
- RANBP1 (RAN binding protein 1)
- RFC2 (replication factor C subunit 2)
- RRM2 (ribonucleotide reductase regulatory subunit M2)
- RTN1 (reticulon 1)
- S100A10 (S100 calcium binding protein A10)
- SDF2L1 (stromal cell derived factor 2 like 1)
- SERPINE2 (serpin family E member 2)
- SFN (stratifin)
- SLPI (secretory leukocyte peptidase inhibitor)
- SRM (spermidine synthase)
- TARS1 (threonyl-tRNA synthetase 1)
- TLCD3A (TLC domain containing 3A)
- TMEM47 (transmembrane protein 47)
- TPSAB1 (tryptase alpha/beta 1)
- TUBB6 (tubulin beta 6 class V)
- TYMS (thymidylate synthetase)
- UFM1 (ubiquitin fold modifier 1)
- VDAC1 (voltage dependent anion channel 1)

Gene set: LJP006 BT20 24H-AZD-8055-3.33
